Silenced gene: HBQ1
Species: Homo sapiens
Database: CM4AI KOLF21J CRISPRi Gene Perturbation Atlas, Harmonizome

Up-regulated genes (245):
SLC11A1, HAX1, CD34, CYP1A1, FSIP1, RBX1, SPDYC, FAM9C, SPRR2D, UGT1A6, NXPE2, ATP6V0D1, GNA15, PFDN1, EFCAB12, UPK3B, GPBAR1, MAN2C1, IFITM5, PLN, LGALS7B, H2BW2, TSLIG3A, ZSCAN12, EMCN,
PLEKHS1, FLVCR2, MYADML2, C20orf202, RNASE7, CSNK2A3, DGCR6L, OR2AJ1, SPDYE9, FAM9B, RIIAD1, IL27, MPL, UBE2T, TMC6, PSG7, XCL1, SIM1, HAMP, HES3, DNAJC22, ODF1, WFDC10A, FAM240A, TRPV6,
TRIM77, ZC3H11B, PHACTR4, ARSH, TCF21, PDE7B, MIA, SUN3, NOMO2, NRSN1, PIWIL1, C11orf16, ACOD1, DEFB107B, MYL10, MS4A15, GRAP2, ANGEL1, DZANK1, MST1, ASXL1, POPDC2, THAP11, HSPB9, ATG5,
TIGD3, CMIP, DEFB131B, RC3H1, UBR5, APOBEC4, ACY3, TMEM59L, ZDHHC24, IGSF3, RTL9, HAUS3, KRTAP13-4, OR1A1, GLA, UGT1A3, TDRD6, ZNF467, NDUFV1, C22orf42, IST1, VCX3A, SLC6A2, COX6A2, SIX3,
APRT, COL19A1, CDNF, PCYT1B, H2BC1, PATL1, HHIPL2, GXYLT1, CILK1, ZFAND6, TRAPPC2, BPNT2, PCDHA3, TF, CSF2RB, SGK3, ZNF502, NPIPB8, SLC22A6, CD52, VPS16, FANCA, KCNC2, CHRNG, RFPL3,
TBPL2, LEP, ENPP3, QRFP, NCR3, LIN28B, FKRP, FRZB, RASSF10, CD58, GIMAP4, OR10G4, XPO6, FADS6, ERVFRD-1, PLG, TAL2, EVPLL, WNT9B, SMIM22, SPATA31G1, PDXK, PIK3R6, EVPL, GPR26,
ZNF17, CYP27B1, WDR93, APOA5, SAA4, H2AC1, EFCC1, MPP4, CCDC160, PCDHGB6, PIWIL3, DLL4, CIC, NLRP6, FOXA3, TSPAN32, TARS3, MT1X, METTL6, EPPIN, GAL3ST2, DNAJB13, ZNF560, UGT1A1, SPINT3,
SLC22A9, KIAA1328, KIF12, TRPM8, P2RY6, PAX4, FLRT2, FCER2, DERPC, TMEM271, APOL4, IL17REL, GATA6, TAGAP, SNAI2, RGPD3, NBEA, SAMD11, HCRTR1, ABCA4, RSPO3, PIMREG, PPP1R14D, KCNE2, RGPD2,
TM7SF3, CRHBP, LHFPL7, PP2D1, ATP6V1E2, KLLN, SH3TC2, EIF4ENIF1, PEX16, PCDHGA7, TAF1L, RASAL3, CIB3, HAS1, GSTT2, TRIM15, CLK4, ERVW-1, CCL27, LTB, ETV2, TTR, SRRM4, CERS3, NUTM2B,
GCSAM, ZNF648, IPPK, NMNAT1, CLCA1, CD33, PRODH2, CFAP53, CDO1, HDAC3, GIP, NKX6-3, HNF1A, DHX38, OTP, GATAD2A, DNMT3L, PMP2, ZNF45, DNAAF1
